Gene set: Sox2 Tp63 Kyse70 Esophageal GSE47058 1
Species: Homo sapiens
Database: Enrichr library RNAseq Automatic GEO Signatures Human
Study: GSE47058
Set type: genes differentially expressed between conditions of a GEO RNA-seq study

Up-regulated or higher (250):
ABRACL, AC005943.2, AC127070.1, ACBD5, AHR, AK3, AL513523.1, AL513523.2, ALDH3A1, ALKBH7, AP2A1, ARHGEF3, ARHGEF37, ARL4C, ARPC1B, ARRDC3, ATOSB, ATP5IF1, ATP6V0D1, ATP6V1D, ATP6V1F, ATP6V1G1, BARX2, BCORL1, BIVM-ERCC5,
BNIP3L, BORCS6, BTBD1, C12orf75, C1orf116, C1orf226, CAB39L, CALD1, CAPG, CAPZA1, CAPZA2, CARD16, CASD1, CAVIN1, CAVIN2, CCDC25, CCDC51, CCDC69, CCDC71L, CCDC74B, CCDC87, CCNI, CDA, CDKN1A, CDR1,
CFL2, CHCHD5, CHIC1, CHMP3, CLTA, CMC4, CMIP, CMPK1, COMMD6, COPE, CPEB4, CRB3, CRIP2, CTD-3138B18.4, CTDSP1, CUX1, CXCL14, CYSTM1, DAP, DAPP1, DAZAP2, DDAH2, DIO2, DLX2, DLX3,
DLX5, DSTN, DYNC1I1, ECH1, EDIL3, EHD1, ELOB, ENKUR, ETS1, FAM3C2P, FKBP1A, FNIP2, FOS, FXYD7, G6PD, GABARAPL1, GABARAPL2, GADD45A, GATA2, GEM, GJA5, GNA13, GNAI1, GNB1, GNG10,
GOLPH3, GPER1, GS1-259H13.13, GSN, H2BC12, H2BC4, HABP4, HEY1, HIBADH, HIGD2A, HOXC13, HR, HYCC1, ID1, ID2, ID3, ID4, IFI27L2, IFI35, IQCE, JUNB, KCTD8, KLF10, KLK1, KRT14,
KRT86, KRTAP3-1, KYAT3, LACTB, LACTB2, LATS2, LDHD, LGALS9, LHPP, MAP1LC3B, MAPK1IP1L, MARCKS, MBNL2, MSX2, MTPN, MTURN, MYL12A, NACAD, NDUFA5, NDUFB5, NFAM1, NFU1, NIPAL1, NUDT4, NUDT4B,
NUDT4P2, OGDH, OPA1, OSGIN2, OTOP1, PARVA, PCBP4, PDLIM3, PEPD, PER3, PFKFB2, PHYH, PICALM, PLAAT3, PLAC8, PLCD3, PLEKHA2, PLEKHM1, PNPLA8, POF1B, POLR2L, POLR2M, PPA2, PRDX2, PRICKLE2,
PRKACB, PRR13, PTPN21, RAB1B, RAB2A, RAB30, RAB31, RAB32, RAB5C, RAP2A, RASSF6, RBM47, REST, RHOBTB3, RHOC, RND3, RNF11, RNF144B, RP11-187C18.3, RPP25L, RPS28P7, RRAGD, RRM2B, RTL8A, RTL8C,
SAMD12, SAMTOR, SASH1, SCYL2, SDCBP, SDSL, SECISBP2L, SEPTIN9, SH3BGRL3, SKAP2, SMAD9, SMARCA1, SNAP29, SNCA, SNX3, STK26, STXBP5L, SYNC, SYNPO, TALDO1, TAX1BP1, TEAD1, TFE3, TLN1, TMEM256,
TMSB10, TMX2-CTNND1, TNS3, TOLLIP, TOM1, TPPP3, TPT1, TRMT1L, TSPAN12, TTC28, TTC33, TTC9, UBE2E3, UBL3, UBL7, UGT1A10, UQCR11, VAT1, WASL, WBP2, WDTC1, YPEL5, ZFAND3, ZG16B, ZNF365

Down-regulated or lower (250):
ABCB6, ABCB9, AC006509.7, AC009299.4, AC093838.4, ADM5, ADPGK, AGAP4, AHSA2P, AMH, AP000347.2, ARGFXP2, ARHGAP11B, ARHGAP33, ARHGAP44, ARTN, ASB16, ATP6V0D2, BMS1P2, C20orf204, C21orf58, C5orf63, CABP1, CACHD1, CACNA1A,
CBARP, CBS, CCDC78, CCNL2, CENPF, CENPT, CEP131, CH507-9B2.1, CHKB, CHRNA5, CHRNB2, CHTF18, CIITA, CLK2, CLUHP3, CNTNAP3, CNTNAP3B, COL4A1, COL7A1, CPT1B, CRX, CTC-260F20.3, CTD-2318O12.1, CYP27B1, CYP2S1,
CYP4F11, DDX11, DDX12P, DGCR8, DPAGT1, EGFL8, ELMO3, ENPP1, EXPH5, FAM156A, FAM157A, FAM193B, FANCA, FANCD2, FBXL6, FKBP11, FOXD2, FST, GANAB, GEN1, GLB1L2, GNB3, GNG13, GPR155, GRIN3B,
GTF2IP20, HAMP, HAP1, HAS3, HCAR1, HCN3, HDAC10, HYPK, ICOSLG, IL12RB1, IQGAP3, ISM2, ITGA11, IZUMO1, JAG1, JMJD7-PLA2G4B, KHDC4, KLHL17, KNTC1, KREMEN2, LAMC3, LAT2, LBR, LCLAT1, LIME1,
LIPE, LOC102724560, LOC102724594, LRFN1, LRIG1, LRP5L, LRP8, LRRC45, LSR, LTB4R, LTB4R2, LY6G5B, MAMDC4, MAPK12, MAPK13, MATK, MDM4, MGAT4C, MIA3, MLEC, MNMIP1, MNX1, MPP3, MRPS17P1, MSH5,
MT-ATP6, MT-ATP8, MT-CO1, MT-CO2, MT-CO3, MT-CYB, MT-ND1, MT-ND2, MT-ND3, MT-ND4, MT-ND4L, MT-ND5, MT-ND6, MTATP6P1, MTCO3P22, MTND1P23, MTND2P28, MTRNR2L1, MTRNR2L10, MTRNR2L12, MTRNR2L13, MTRNR2L4, MTRNR2L6, MTRNR2L8, MUM1,
NBPF11, NBPF8, NDUFV3, NEIL1, NFKBID, NFKBIZ, NNAT, NPIPA1, NPIPB4, NRIP2, NSUN5P1, NTN1, NUCLEOLINP1, ORMDL2, P4HA2, PABPC1L, PAXBP1, PDXDC2P, PECAM1, PGPEP1, PIF1, PIGU, PILRB, PLCXD1, PLXNB3,
PRIMA1, PROM2, PRPF3, RECQL4, RFT1, RP1-152L7.5, RP11-22B23.1, RP11-22B23.2, RP11-231C14.4, RP11-386I23.1, RP11-419C5.2, RP11-468E2.2, RP11-488L18.4, RP11-551L14.7, RP11-726G1.1, RP11-762H8.2, RP4-583P15.15, RPL32P3, RRP7BP, RTEL1, SACK1A, SCAND2P, SDHAP1, SDHAP3, SERHL2,
SETD6, SFI1, SIGLEC10, SLC16A1, SLC1A3, SLC26A6, SLC29A1, SLC2A4, SLC35B1, SLC46A1, SLC4A11, SLC5A6, SLC68A1, SLC7A2, SLCO4A1, SMG1P7, SNX29P2, STAG3L5P, STT3A, SULT1A3, TCAM1P, TEDC2, TELO2, TERT, TIGD3,
TMCO6, TMEM109, TONSL, TPCN2, TPM3P9, TRAIP, TSSK4, TTC13, TUBGCP6, TVP23A, UNKL, USHBP1, WASH5P, WDR27, WDR90, XRCC2, ZACN, ZNF121, ZNF37BP, ZNF519, ZNF542P, ZNF66, ZNF724, ZNF736, ZNF767P
